# CRCGN017_MCF10A.WT.HP_24H:E02

Organism: Homo sapiens
Source: Harmonizome dataset Carcinogenome Chemical Perturbation Carcinogenicity Signatures
Set type: small molecule perturbation
Association: gene-small molecule perturbation associations by differential expression of gene following small molecule perturbation
Measurement: gene expression by L1000 assay

tetrakis(hydroxymethyl)phosphonium sulfate 33.99 um perturbation at 24 h in MCF10A.WT.HP (Carcinogenome)

Increased expression (19):
SNAP25, WFS1, NUCB2, PTGS2, KLHL9, ST3GAL5, ANO1, HBB, TXNRD1, ZW10, METRN, FKBP14, HBA1, ACAA1, FGFR4, MLLT11, CBR1, APBB2, SGCB

Decreased expression (12):
KRT14, PFN1, CD81, MSMO1, MRPS2, HMGCS1, VAT1, CANT1, RALGDS, TOPBP1, CDC20, SLC7A5
